# Mir-294 Mbd2 Sirna Dgcr8 GSE64428 1

Organism: Mus musculus
Source: Enrichr library RNAseq Automatic GEO Signatures Mouse
Set type: genes differentially expressed between conditions of a GEO RNA-seq study

Up-regulated or higher (250):
Twf2, Crct1, Gm20518, Gm10163, Col7a1, Nab2, Nubp2, Bmp4, Edn2, Dctpp1, Slc16a3, Tex52, Atg101, Lin28a, Avpi1, Wdr55, Crb3, Nhp2, Tcl1, Bcl6b, Med11, Ca15, Lgals3, Sesn2, Adam8,
Ubd, Sh2d4b, Nefl, Cdk12, Uqcrh, Mtcl3, GM15662, Bex3, Gas2l1, Gm15517, Apol6, Dab1, Rbm14, Egr1, Nipal4, Dstn, Gm6505, Gm14117, Adap1, Cxcl10, Nefm, Nme2, Actb, Bex4, Eras,
Krt19, Mmp9, Gm45234, Timp3, Madcam1, Plk-ps1, Vamp8, Srrt, Wdr1, Nkx2-9, Psenen-ps, NAT6, Obox4-ps14, Synpo2l, Nphs1, BC021891, Inka2, Pnp, Slc27a2, Adamts1, Tex264, Slc5a5, Dapk3, Stmn3, Zfp296,
Nfkbie, Tent5b, Supt4a, Col4a2, Dmpk, Spred3, Lypla2, Lars2, Gm16042, Ptger1, Fgf18, Hck, Phf5a, Zscan10, RP23-413F14.3, Gpatch4, Fgf17, Cxcl16, Bex1, Cd80, Thbs1, Parvb, Myc, Tro, Ipo4,
Aldh3a1, Ntn1, S100a6, Muc5b, Selenow, Ppp1ccb, Myl9, Wdr46, Slc6a8, Wnt4, Cacna1h, Polr2d, Gm14822, Csrp1, Pigz, Cntf, Nme1, Bex2, Crispld2, Dpf1, Nfkb2, Psd, Ddx39a, H2bc24, Cldn6,
Sack1h, Acta1, Gm10259, Id1, Dnhd1, Ptch2, Tcf15, Taf7l, Trim2, Lgals1, Zfp997, Nip7, Acp4, Polr2l, Fabp3, Cd101, Flnc, Spry4, Ksr2, Epha2, Faap100, Rpl36al, Ier3, Cisd3, Hopx,
Itga9, Spata31d1b, Plaur, Ltb, Bcl10, Ubl5, Wdr45, Rhof, Arhgef5, Rarg, Etv4, Arhgap8, Mrpl16, Tnfrsf25, Arf3, Cgn, Cd74, Tmem45b, Spr, Tnfsf9, Hmox1, Shf, Cstb, Rsph4a, H2-M2,
Glis2, Epop, Phldb1, Ikbke, Pramel49, Csrnp1, Ahnak, Zc3h12a, Nrp2, Cspg5, Tgm1, Pnp2, Tdh, Usp17lb, Skor1, Grhl2, Timm8a1, Slc39a4, Mrpl20, Enox1, Ajuba, Pde2a, Rundc3a, Tex19.1, Mrps24,
Nt5e, S100a10, Pou4f2, Slc16a8, Slc4a11, Isg20, Rangrf, Arap3, AU015836, Atox1, Col20a1, Eif6, Kcnq2, Ttn, Nsun4, Vwa1, Bola2, Plek2, Mrpl43, Ccdc86, Ckmt1, Prrt3, Tlr5, Exoc3l, Sfn,
Gm21854, Rhbdl3, Ppp1r10, Gm10108, Cited4, Urah, Ecscr, Col11a2, Tubb3, Peg10, Rnf223, Urb1, Krt18, Manba, Cmtm3, Ak1, Aoc2, Dnmt3l, Gng3, Gad1, Slc6a1, Bud31, Tcte2, Tagln, Col6a5

Down-regulated or lower (250):
3110053B16Rik, 4930447C04Rik, Aasdh, Abca3, Acsf2, Acss1, Actr3b, Add3, Aldh1b1, Ank3, Anp32e, Aopep, Arid5a, Arrdc3, Asap2, Atl3, Atp6v1a, Atp8a1, Auts2, B430203G13Rik, Baz2b, BC035947, Bche, Bend6, Bglap3,
Brpf3, Btbd8, Ca12, Ca13, Ca8, Cab39l, Ccdc141, Cd47, Cdo1, Cerkl, Chad, Clic4, Cmah, Cntd1, Copz2, Cpe, Cpne1, Cpt1a, Cuedc1, D630045J12Rik, Dclk2, Dctd, Ddr2, Dmac2l, Dpp4,
Duxbl1, Dynlt3, Dzip3, Epdr1, Erich3, Esx1, Fam120c, Fam3c, Fat2, Fbln5, Ffar3, Fignl1, Fip1l1, Fkbp7, Fmn1, Foxc1, Frem2, Frmd5, Fut9, Fxyd6, Gdf15, Gjb3, Gjb4, Glb1l2, Gm21778,
Gm3002, Gm3298, Gm4294, Gm5884, Gpc3, Gpc6, Grin2c, Grin3a, H2bc23, H3c14, H6pd, Hebp1, Heg1, Hhip, Hmg20a, Hmga2, Hmgn5, Hnrnph3, Hoxa11, Hoxa9, Hoxd8, Hycc1, Igsf3, Insm1, Iqgap2,
Itgb3, Itpr1, Jakmip1, Kank4, Kcnh1, Kctd13, Kif21a, Kit, Klhdc10, Klhdc7a, Laptm4b, Lefty1, Lfng, Lrrc31, Lrrc8d, Ly75, Man2a1, Mbd2, Mbnl2, Mdfic, Mdk, Megf11, Mipol1, Mllt3, Mpdz,
Mrnip, Msi1, Myb, Mymx, Nckap1l, Neil3, Nemp2, Nipsnap2, Nptx1, Nqo1, Nrm, Nupr1, Olig1, Olig2, Onecut2, Pacc1, Palld, Pam, Parva, Pbx1, Pcdhga12, Pdk4, Pecam1, Peg3, Per3,
Phf2, Pipox, Pir, Pitx2, Plch1, Plekhh2, Plpp3, Pls3, Polr3gl, Pou6f1, Ppp1r3b, Ppp2r5c, Ppp3cc, Prdm1, Prickle2, Primpol, Prpf40b, Prtg, Tep1, Pter, Ptgr1, Rad51c, Rad54b, Rassf6, Rcbtb2,
Reck, Rere, Rhox9, Rims1, Rmi2, Rnf157, Rrm2b, Rtn3, Rtn4rl1, Rufy2, Saa2, Scarb1, Scarb2, Scnn1a, Serpinh1, Setbp1, Sh3bgrl, Sil1, Sirpa, Slc12a6, Slc16a14, Slc16a6, Slc16a9, Slc1a4, Slc35f2,
Slc43a2, Slc43a3, Slc44a2, Slc44a3, Slc4a7, Slco5a1, Sorl1, Sox1, Sox4, Spaca6, Spice1, Sptb, Srrm4, St6gal1, Steap2, Stk32a, Syndig1, Tex14, Tfap2c, Tgfbi, Tia1, Tinagl1, Tmbim1, Tmcc2, Tmem117,
Tmem63a, Tmem94, Tmtc4, Trim34b, Trim36, Trim47, Triml2, Tspo, Tspo2, Ttll6, Txnip, Ush1c, Usp11, Vegfa, Vstm2l, Ypel4, Zbed3, Zbtb20, Zc3h13, Zc3h6, Zfp512, Zfp516, Zfp521, Zfp783, Zgrf1

Study: GSE64428
